CRCGN015_HEPG2_48H:C12
Homo sapiens, Harmonizome dataset Carcinogenome Chemical Perturbation Carcinogenicity Signatures

cimetidine 11.11 um perturbation at 48 h in HEPG2 (Carcinogenome)

Set type: small molecule perturbation
Association: gene-small molecule perturbation associations by differential expression of gene following small molecule perturbation
Measurement: gene expression by L1000 assay

Increased expression (6):
- GABPB1 (GA binding protein transcription factor subunit beta 1)
- ADO (2-aminoethanethiol dioxygenase)
- DENND2D (DENN domain containing 2D)
- TNIP1 (TNFAIP3 interacting protein 1)
- IRF8 (interferon regulatory factor 8)
- PEX11A (peroxisomal biogenesis factor 11 alpha)

Decreased expression (5):
CDKN1B BIRC2 HEBP1 RHOB EN2
